Interplay H2B Adp-Ribosylation Adipogenesis GSE136055 1
Mus musculus, Enrichr library RNAseq Automatic GEO Signatures Mouse

Study: GSE136055
Set type: genes differentially expressed between conditions of a GEO RNA-seq study

Up-regulated or higher (250):
1700066M21Rik, 4930529C04Rik, A130010J15Rik, Abcb10, Acp1, Acsf2, Adgra3, Adgrl3, Alg9, Ankrd27, Apobec3, Apoo, Arhgap20, Arl15, Arpc5, Arrb2, Atf7ip, Atg3, Atic, Aven, AW822252, Bard1, BC023829, Bgn, Blvrb,
Bphl, Bri3bp, Cacnb4, Calb1, Camk1d, Canx, Capn7, Carnmt1, Casp8, Casp9, Ccnh, Cct2, Cd59b, Cd99l2, Cdh18, Cdkl3, Cep15, Chaf1b, Chic2, Chpt1, Churc1, Cib2, Comt, Cox7c-ps1, Cpped1,
Cpsf6, Csmd3, Ctcfl, Ctnnbip1, Cxxc4, Cygb, Cyp4v3, Cyp51, Dcbld1, Denr, Dis3, Dkc1, Dnajc28, Dock10, Dusp23, Edil3, Efna3, Eif2s3x, Endod1, Enox2, Eps8l3, Eri2, Eya4, F3, Faim,
Fam177a2, Fbxo3, Ferry3, Fli1, Flrt3, Fmr1, Fndc5, Frs2, Fundc2, Fzd3, Galnt12, Gemin4, GM10172, Gm10182, Gm10263, Gm11225, Gm11847, Gm13378, Gm15515, Gm16425, Gm19087, Gm20716, Gm21596, Gm28439, Gm6710,
Gm7206, Gm7862, Gm9978, Gstm1, Gstm5, Haus7, Hccs, Hddc2, Hoxd8, Hspb8, Hspd1, Hspe1, Immp2l, Irx3, Kcnma1, Kmt2e, Krr1, Lage3, Lamp2, Lin54, Lrrc20, Lrrc40, Lsm12, Ltc4s, Lyar,
Lysmd2, Map4k3, Mapre1, Med12, Med21, Med30, Mrpl13, Mrpl15, mt-Atp6, mt-Co2, mt-Nd3, Mthfd1, Mtres1, Mtrnr2l7, Naa50, Ndufab1-ps, Ndufaf2, Ndufs4, Nipal1, Nono, Npffr1, Nptn, Nr1d1, Nsdhl, Nt5c3b,
Nucks1, Nudt4, Nup107, Ogfrl1, Osgepl1, Paip1, Pard6g, Parp16, Pcdhb7, Pcdhb9, Pde6h, Pdzd4, Pecam1, Pecr, Pex3, Pgm2l1, Pgrmc1, Phb1, Phkg1, Phospho1, Pja1, Pnn, Podn, Polq, Polr3g,
Ppa2, Ppif, Ppm1h, Ppp1r16b, Prim1, Prim2, Prl2c2, Prxl2b, Psenen-ps, Psma4, Psmc2, Psmd1, Psmg3, Ptprm, Ptprq, Pygo1, Rab12, Rap1b, Ripk3, Rnaset2a, RP23-296K6.1, Rpl36-ps12, Rpp40, Rps6ka1, Rwdd1,
Saxo6, Serhl, Sgk3, Shf, Rfc1, Slc60a2-ps2, Slc9a6, Slitrk2, Slx1b, Snrpn, Snx12, Snx3, Acat2, Sobp, Sorcs1, Sox12, Spats2, Spry1, Sspn, Stard4, Stk39, Stox2, Stx12, Sub1, Suds3,
Taco1, Tbata, Tef, Tekt2, Timm9, Tmem165, Tmem18, Tmem97, Tomm70a, Tprkb, Ttc39b, Tyms, Uba52rt, Ube2q2, Umps, Usp15, Usp16, Wtap, Yeats4, Zbtb14, Zfp275, Zfp518a, Zfp582, Zfp667, Zmym3

Down-regulated or lower (250):
Rexo1, Isl2, Cpne2, Fez2, Ndst1, Trim71, Pcolce, Zfp24, Rspo3, Pigo, Uckl1, Cul9, Frs3, Zfp90, Gm14137, Abca3, Sfmbt2, Gtpbp6, Pkp4, Brinp3, Tmem94, Itpr1, Hmg20b, Jund, Scrib,
Slc15a2, Als2cl, Pde2a, Tjp1, Fbxo44, Zfp593os, Elfn1, Zfp1004, Fam151b, Wiz, Phyhd1, Gpr88, Lpin3, Zscan25, Slc2a10, Agrn, Zmiz2, Prss35, H2-T5, Sipa1, Plekhg4, Psmd7, Sh3rf1, Gm16867, Gm14444,
Rapgef3, Tmem176a, Gm16363, Brme1, Cdh17, Rela, Yap1, Pkp2, Gapdh-ps16, Mknk1, Drc8, Tradd, Eno3, Rab21, Fuz, Sp140l2, Abl1, Emx2, Htra3, Heph, Gba2, Kcnj15, Znrf1, Gm28035, Uqcc2,
Nectin2, Vps4a, Nr2f1, Atxn1l, Ppfia2, Ddr1, Scn3a, Zfp1, Abcb1a, Nhsl1, Heg1, Katnip, Pla1a, Slc60a2b, H2bc18, Tprg1l, Rnf41, Sh3rf3, Pcdhga3, Tmcc2, Fhl1, Jak1, Nol4, Ptprj, Mapk8ip3,
Plcl2, H2-K1, Pdf, Zdhhc12, Mok, Cog8, Icosl, Iqsec2, Nob1, Lrp11, Map3k10, Cog7, AC133103.1, Angpt4, Sntb2, Vasp, Fam89b, Zfp114, Wbp1, Shb, Tgfa, Tln2, Serpinb2, Dhps, Slc6a12,
Mthfr, Rtn4r, Pabpn1, Tinagl1, Chtf8, Tmem176b, Lrig2, Hoxb6, Zscan29, Dennd2a, Draxin, Wdr5b, Mapkapk2, Shroom3, Rtn2, Pcbp3, Akt1, H2-Q2, Zkscan2, Nthl1, Slc38a1, Aldh3b1, Adamts14, Ncald, Klc2,
Tango6, Scn9a, Hoxb5, H2-T13, Elmo1, Yju2b, Hps1, Nudt16, Gm21992, Spred3, Nckap5l, Ccnb2-ps, Ctnna2, Pde4dip, Terf2, Abca7, Msln, Gpr153, Tfdp2, Hif1an, Adgrl2, Mcf2l, Akap8, Zfp865, Fap,
Crtc1, Mid2, Gtf3c5, Sytl2, Clcn3, Pspc1, Kcnj2, Nherf1, Sirt7, Cul7, Ccdc88b, Lama5, P4htm, Flnc, Slc6a17, Xndc1, H2-Q1, Dok4, Zdhhc2, Msl3, Znhit2, Cracr2b, Lzts2, Igsf9b, Tead3,
Tns3, Ampd3, Zfp94, Cuedc2, Uck2, Tmem63a, Katnb1, Ctbp2, Amd-ps3, Abcc3, Gm3555, Arfgap1, Crip1, Zfp109, Tctn3, Hoxc4, Prepl, Med24, Il16, Cyp4b1, Slc9d1, H2-D1, Rptor, Pcnx3, Stub1,
Map1b, Rorc, Chfr, A730049H05Rik, Snap47, Rabep2, Gm10146, Hoxb2, Sox11, Kdm8, Cacul1, Dus3l, Large1, Chd3, Lrrc14, H2-Q4, Sh3bp5l, Cds2, Hoxc6, Lrch4, Gemin7, F11r, Zfp217, Fkbp8, Ano1
